Set: AC-91-ME22_0.1uM
Species: Homo sapiens
Database: Harmonizome dataset NIBR DRUG-seq U2OS MoA Box Gene Expression Profiles
Description: Dose=0.1uM, (R)-Aminoglutethimide (Novartis, 86488)
Link: https://pubchem.ncbi.nlm.nih.gov/compound/86488
Set type: drug perturbation
Association: gene-drug perturbation associations by differential expression of gene following drug perturbation
Measurement: gene expression by RNA-seq

Increased expression (13):
TIMM8B APRT RPL18A CSNK2B CST3 SF3B6 HSPB1 PKMYT1 CAVIN1 NDUFB10 SELENOM TBCB RHOG

Decreased expression (1):
- CMAS (cytidine monophosphate N-acetylneuraminic acid synthetase)
